Digoxin-0.26 mg/kg in Corn Oil-Rat-Liver-1d
Rattus norvegicus, Enrichr library DrugMatrix

Set type: genes differentially expressed in rat or human cells and tissues after a compound
Resource: https://ntp.niehs.nih.gov/drugmatrix/

Up-regulated or higher (299):
Aadac, Abcb11, Acaa2, Agl, Agxt2, Akr1a1, Akr1d1, Akt2, Aldh6a1, Ang, Apcs, Apoa1, Apoa2, Arap1, Arhgef19, Atp5f1d, Atp5mc1, Atp6v0b, Avpr1a, Azgp1, Bcap31, Bsg, Btf3, C1h19orf12, C5h1orf210,
C5l1, Ca3, Canx, Carhsp1, Ccl6, Cd302, Cd63, Cfi, Cideb, Cisd1, Clu, Col14a1, Col4a1, Copa, Copb2, Cope, Cops9, Copz1, Coq10a, Cp, Cstb, Cth, Cxxc5, Cyb5a, Cycs,
Cyp2a2, Cyp2c22, Dab2ip, Dcxr, Decr1, Dhrs11, Uox, Dpys, Dram2, Echdc2, Eef1b2, Eef2, Ei24, Eif4g2, Erp29, Etfb, Ethe1, F10, F5, Fads1, Fads2, Fahd2a, Fam111a, Fam120a, Farsb,
Fasn, Fbxo9, Fdft1, Fetub, Fkbp11, Fmo5, Fth1, Furin, G0s2, Gadd45gip1, Gamt, Gbe1, Gcgr, Gck, Gda, Gdi2, Gk, Gnmt, Grpel1, Gsap, Gspt1, Gsr, Gsta3, Haao, Hadh,
Hcfc1r1, Hipk1, Hmg20b, Hrg, Hspa5, Hspa8, Hspe1, Icam1, Idi1, Igfbp3, Immt, Insig2, Isyna1, Itih3, Itih4, Kdelr1, Khk, Kiaa1191, Kynu, Lamtor2, Larp4b, Lcat, Ldha, Ldhal1, Ldhd,
Lgals3bp, Lhpp, LOC120101643, LOC685548, Lrp1, Lrp11, Ltbp4, Marchf6, Masp1, Mbl1, Mcee, Mgst1, Micos10, Mif, Mpc1, Mpnd, Mpp1, Mrpl53, Mrps16, Mrps18b, Mrps23, Mrps35, Mrps7, Msrb1, Mtch2,
Myadm, Myh9, Ncln, Ndufa5, Ndufb10, Ndufb11, Ndufb8, Ndufs7, Nedd4, Ninj1, Nipsnap1, Nlgn2, Nme3, Notch2, Nptxr, Nr0b2, Nr1h4, Nrep, Orm1, Osgin1, Oxa1l, Pacc1, Papolb, Pck1, Pdcd2,
Pecr, Pemt, Pfdn1, Pfdn5, Pfkfb1, Pgk1, Phlda3, Plau, Plbd2, Plg, Pmvk, Popdc2, Ppa1, Ppdpf, Ppp1ca, Prdx1, Proc, Prodh1, Prxl2b, Psma1, Psma2, Psmb10, Psmb9, Psmd2, Psmd3,
Psme2, Puf60, Pxmp4, Pyroxd2, Ran, Rarres2, Rcbtb2, Rcl1, Rdh5, Rdh7, Reln, Rexo2, RGD1309362, RGD1561181, RGD1565157, Rmnd5a, Rnf130, Rnf8, Rpl10, Rpl18, Rpl23, Rpl39, Rpl6, Rps10, Rps11,
Rps15, Rps17, Rps19, Rps20, Rtl8a, Sc5d, Sccpdh, Scp2, Sdf2l1, Sdhb, Sdhd, Sec11a, Serpind1, Serping1, Shfl, Shmt2, Slc19a2, Slc22a1, Slc25a20, Slc35b3, Slc66a2, Smim14, Snw1, Snx3, Sod1,
Sparc, Srd5a1, Srrm2, Srsf11, Ssna1, Ssr2, Stap2, Stard10, Stmp1, Stradb, Sult1e1, Tacr1, Tagln, Tagln2, Taldo1, Tars1, Tln1, Tmcc2, Tmed9, Tmem147, Tmem176a, Tmem205, Tram1, Trap1, Trappc1,
Trim28, Trir, Tsc22d1, Ttn, Tuba1b, Tubb4b, Txn1, Tyrobp, Ubr4, Ubxn6, Ugdh, Upb1, Usf2, Usp18, Usp5, Vegfa, Vmp1, Vps25, Vtn, Wbp2, Wfdc2, Xylb, Yipf1, Ywhah

Down-regulated or lower (301):
Abcc2, Acaa1b, Acadl, Acadm, Acads, Acat1, Acox1, Acsl1, Acsl4, Acyp1, Adh1c, Adi1, Adipor2, Agt, Ahcy, Aif1, Aifm1, Ak2, Akr1c14, Akr7a3, Alad, Alb, Amacr, Ap2m1, Apoc1,
Apoe, Asgr1, Asic3, Aspg, Tat, Atp5mc2, Atp5mc3, Atp6v1c1, Babam2, Bach1, Banf1, Bckdhb, C1galt1c1, C1qbp, C4bpb, C9, C9h2orf69, Calm2, Cbs, Cd14, Cd74, Cdc50a, Cdh1, Cebpa, Cela1,
Ces1c, CES5, Chpt1, Cldn3, Clec4f, Clns1a, Cmc1, Comt, Coq3, Cox7b, Cpn1, Creg1, Csad, Csde1, Ctsc, Ctsf, Ctsh, Ctsl, Ctss, Cul3, Cyp1a2, Cyp2c11, Cyp2c6, Cyp2e1, Cyp3a18,
Cyp3a23-3a1, Cyp51, Cyp7a1, Ddc, Ddx6, Dnajc15, Dnajc3, Dpyd, Dstn, Echs1, Eci3, Egfr, Eif2s1, Eif3a, Eif5, Emc3, Enpep, Enpp2, Ephx1, Ephx2, Erlin1, Etf1, Fabp1, Fah, Fbxw5,
Fcgrt, Fmo1, Fmo3, Fyttd1, G6pc1, Gadd45a, Gc, Gclc, Gclm, Gdf15, Ghdc, Gjb1, Glod5, Glul, Glyatl2, Gsta2, Gstm1, Gstt3, Gtf2b, Gucy1b2, Hacl1, Hal, Hao2, Hbp1, Herpud1,
Hmga2, Hmgcr, Hmgcs1, Hnrnpm, Hoga1, Hp, Hprt1, Hsd17b2, Hsd17b6, HSD3B, Hsd3b7, Hspb3, Iftap, Il2rb, Inhbe, Isca2, Jade1, Katnbl1, Kcna2, Klf9, Pnp, Kti12, Lamp1, Lamp2, Larp7,
Lgals8, Lias, Lmbrd1, Ltap1, Luc7l2, Lypla2, Macroh2a1, Manf, Maob, Map2k5, Mapk6, Mat1a, Mgat1, Mrfap1, Mrps5, Msmo1, Mst1, Mtarc1, Mtarc2, Mterf4, Mtpn, Mvd, Napa, Ndfip1, Nedd8,
Nme1, Npm1, Nsa2, Osbpl9, Otc, P4hb, Pabir1, Pah, Paxx, Pccb, Pcyt2, Pdia3, Pdia4, Pdk2, Peli1, Pet100, Pex13, Pgam1, Pgap2, Pgap6, Pgrmc1, Phb2, Pigr, Pitpnb, Plpp3,
Plrg1, Pmpca, Polr2g, Pon1, Ppp1cc, Ppp1r3c, Prdx2, Psma5, Psmb7, Psmc1, Psme1, Psmg1, Pts, Pttg1ip, Pum3, Pxmp2, Rab11a, Rab11b, Rack1, Rad23b, Rbbp7, Rbis, Rbm8a, Rdh16, Retsat,
RGD1564906, Rheb, Rnase4, Rpl10a, Rpl32, Rpp14, Rps6kb1, Rps8, Rpsa, Rraga, Rrp7a, RT1-Da, S100a16, Sar1b, Sdc2, Sds, Sec23b, Selenof, Selenop, Selenow, Serf2, Serp1, Serpina10, Serpina3c, Serpina3m,
Serpina3n, Slc10a1, Slc22a18, Slc22a7, Slc25a10, Slc25a25, Slc25a3, Slc25a30, Slc27a2, Slc38a3, Slc3a2, Slc45a4, Slco1a1, Slpi, Smad5, Smpd1, Smpdl3a, Snrnp25, Spp2, Srsf5, Stat3, Stmn1, Sub1, Suclg1, Sult1a1,
SULT1C1, Sult2a1, Tcp1, Timm13, Timm8a1, Tmbim6, Tmed7, Tmem50a, Tnfsf12, Tollip, Tpt1, Tsku, Tst, Ubqln1, Ugp2, Ugt2b15, Unc50, Urah, Use1, Uso1, Usp3, Vdac2, Vps29, Vps51, Ybx1,
Zeb1
